Organism: Homo sapiens
Source: Harmonizome dataset CMAP Signatures of Differentially Expressed Genes for Small Molecules
Set type: small molecule perturbation
Association: gene-small molecule associations by differential expression of gene following small molecule perturbation
Measurement: gene expression by microarray

Increased expression (100):
- ABCB6 (ATP binding cassette subfamily B member 6 (LAN blood group))
- ACADS (acyl-CoA dehydrogenase short chain)
- AMPH (amphiphysin)
- APBA1 (amyloid beta precursor protein binding family A member 1)
- ARID5A (AT-rich interaction domain 5A)
- BNC2 (basonuclin zinc finger protein 2)
- CACTIN (cactin, spliceosome C complex subunit)
- CALCR (calcitonin receptor)
- CAMKK2 (calcium/calmodulin dependent protein kinase kinase 2)
- CCDC57 (coiled-coil domain containing 57)
- CCDC71 (coiled-coil domain containing 71)
- CCRL2 (C-C motif chemokine receptor like 2)
- CD22 (CD22 molecule)
- CHRNA4 (cholinergic receptor nicotinic alpha 4 subunit)
- CHRNB3 (cholinergic receptor nicotinic beta 3 subunit)
- CLDN1 (claudin 1)
- CLSTN3 (calsyntenin 3)
- CNNM1 (cyclin and CBS domain divalent metal cation transport mediator 1)
- CNTNAP2 (contactin associated protein 2)
- COL1A1 (collagen type I alpha 1 chain)
- CRNN (cornulin)
- CTIF (cap binding complex dependent translation initiation factor)
- CXCR2 (C-X-C motif chemokine receptor 2)
- DEF6 (DEF6 guanine nucleotide exchange factor)
- EFNA3 (ephrin A3)
- ERC2-IT1 (ERC2 intronic transcript 1)
- ERCC2 (ERCC excision repair 2, TFIIH core complex helicase subunit)
- FAM30A (family with sequence similarity 30 member A)
- FCMR (Fc mu receptor)
- FLNC (filamin C)
- FYB1 (FYN binding protein 1)
- GAD1 (glutamate decarboxylase 1)
- GPR153 (G protein-coupled receptor 153)
- GPR21 (G protein-coupled receptor 21)
- GPR37 (G protein-coupled receptor 37)
- GSTA1 (glutathione S-transferase alpha 1)
- HDAC7 (histone deacetylase 7)
- HGF (hepatocyte growth factor)
- HLA-DOA (major histocompatibility complex, class II, DO alpha)
- HOXB2 (homeobox B2)
- ITGB1 (integrin subunit beta 1)
- KIF25-AS1 (KIF25 antisense RNA 1)
- KIR2DL5A (killer cell immunoglobulin like receptor, two Ig domains and long cytoplasmic tail 5A)
- KLK2 (kallikrein related peptidase 2)
- KRT33A (keratin 33A)
- KRT85 (keratin 85)
- LILRB3 (leukocyte immunoglobulin like receptor B3)
- LMX1B (LIM homeobox transcription factor 1 beta)
- MAOB (monoamine oxidase B)
- MAP2 (microtubule associated protein 2)
- MAPK8IP2 (mitogen-activated protein kinase 8 interacting protein 2)
- MAPRE3 (microtubule associated protein RP/EB family member 3)
- MID1 (midline 1)
- MMP25 (matrix metallopeptidase 25)
- MMP3 (matrix metallopeptidase 3)
- MS4A1 (membrane spanning 4-domains A1)
- NAGLU (N-acetyl-alpha-glucosaminidase)
- NF1 (neurofibromin 1)
- NOVA2 (NOVA alternative splicing regulator 2)
- NPHP1 (nephrocystin 1)
- NPPA (natriuretic peptide A)
- NR2F1 (nuclear receptor subfamily 2 group F member 1)
- NTRK2 (neurotrophic receptor tyrosine kinase 2)
- NTRK3 (neurotrophic receptor tyrosine kinase 3)
- ONECUT1 (one cut homeobox 1)
- PCDHB13 (protocadherin beta 13)
- PCDHB17P (protocadherin beta 17 pseudogene)
- PCK1 (phosphoenolpyruvate carboxykinase 1)
- PHF20 (PHD finger protein 20)
- PIDD1 (p53-induced death domain protein 1)
- PIK3R5 (phosphoinositide-3-kinase regulatory subunit 5)
- PIP5K1A (phosphatidylinositol-4-phosphate 5-kinase type 1 alpha)
- PKD1L1-AS1 (PKD1L1 antisense RNA 1)
- PLPPR1 (phospholipid phosphatase related 1)
- PLXNB3 (plexin B3)
- PMP2 (peripheral myelin protein 2)
- PTGDS (prostaglandin D2 synthase)
- RARB (retinoic acid receptor beta)
- RELN (reelin)
- RGS12 (regulator of G protein signaling 12)
- RND1 (Rho family GTPase 1)
- RUNX1 (RUNX family transcription factor 1)
- SEC14L2 (SEC14 like lipid binding 2)
- SIPA1 (signal-induced proliferation-associated 1)
- SLC25A37 (solute carrier family 25 member 37)
- SLC35E2A (solute carrier family 35 member E2A (pseudogene))
- SLC7A8 (solute carrier family 7 member 8)
- SLN (sarcolipin)
- SPOCK2 (SPARC (osteonectin), cwcv and kazal like domains proteoglycan 2)
- SSX1 (SSX family member 1)
- SYT11 (synaptotagmin 11)
- TBKBP1 (TBK1 binding protein 1)
- TCL6 (T cell leukemia/lymphoma 6)
- TPSG1 (tryptase gamma 1)
- TRAIP (TRAF interacting protein)
- TSC22D4 (TSC22 domain family member 4)
- TSSK2 (testis specific serine kinase 2)
- TUBB7P (tubulin beta 7 pseudogene)
- UBXN1 (UBX domain protein 1)
- WSCD1 (WSC domain sialate O sulfotransferase 1)

Decreased expression (99):
- DEPDC1 (DEP domain containing 1)
- NPFFR1 (neuropeptide FF receptor 1)
- TMEM53 (transmembrane protein 53)
- BBC3 (BCL2 binding component 3)
- MPHOSPH8 (M-phase phosphoprotein 8)
- PCDHB8 (protocadherin beta 8)
- ADAT1 (adenosine deaminase tRNA specific 1)
- SLC9A2 (solute carrier family 9 member A2)
- ITGA2 (integrin subunit alpha 2)
- EPHA4 (EPH receptor A4)
- KMT5A (lysine methyltransferase 5A)
- GINS4 (GINS complex subunit 4)
- TRABD (TraB domain containing)
- ARHGDIB (Rho GDP dissociation inhibitor beta)
- TRIM5 (tripartite motif containing 5)
- ZNF652 (zinc finger protein 652)
- COL9A2 (collagen type IX alpha 2 chain)
- BRIP1 (BRCA1 interacting DNA helicase 1)
- LAMB3 (laminin subunit beta 3)
- DCAF16 (DDB1 and CUL4 associated factor 16)
- ZNF606 (zinc finger protein 606)
- LIN7A (lin-7 cell polarity scaffold A)
- GIT2 (GIT ArfGAP 2)
- KANSL1L (KAT8 regulatory NSL complex subunit 1 like)
- KLHL27 (kelch like family member 27)
- CCZ1B (CCZ1B vacuolar protein trafficking and biogenesis associated)
- SGCG (sarcoglycan gamma)
- KCTD20 (potassium channel tetramerization domain containing 20)
- KCNN4 (potassium calcium-activated channel subfamily N member 4)
- CAMKMT (calmodulin-lysine N-methyltransferase)
- CWC25 (CWC25 spliceosome associated protein)
- GPATCH2L (G-patch domain containing 2 like)
- SYTL2 (synaptotagmin like 2)
- EIF2S3 (eukaryotic translation initiation factor 2 subunit gamma)
- TBL1XR1 (TBL1X/Y related 1)
- GBP2 (guanylate binding protein 2)
- CCDC68 (coiled-coil domain containing 68)
- BAHCC1 (BAH domain and coiled-coil containing 1)
- PARPBP (PARP1 binding protein)
- CLN6 (CLN6 transmembrane ER protein)
- VASH2 (vasohibin 2)
- HELLS (helicase, lymphoid specific)
- LINC00339 (long independently transcribed non-coding RNA 339)
- XPNPEP3 (X-prolyl aminopeptidase 3)
- POM121 (POM121 transmembrane nucleoporin)
- CAPG (capping actin protein, gelsolin like)
- PTPRE (protein tyrosine phosphatase receptor type E)
- IFT81 (intraflagellar transport 81)
- ZNF227 (zinc finger protein 227)
- GLS2 (glutaminase 2)
- MBTD1 (mbt domain containing 1)
- FKBP14 (FKBP prolyl isomerase 14)
- PRSS16 (serine protease 16)
- RNF19A (ring finger protein 19A, RBR E3 ubiquitin protein ligase)
- POPDC3 (popeye domain cAMP effector 3)
- SCAI (suppressor of cancer cell invasion)
- C1orf35 (chromosome 1 open reading frame 35)
- C14orf93 (chromosome 14 open reading frame 93)
- EEF2KMT (eukaryotic elongation factor 2 lysine methyltransferase)
- DENND4C (DENN domain containing 4C)
- DNAJC3 (DnaJ heat shock protein family (Hsp40) member C3)
- TCTN1 (tectonic family member 1)
- LZTR1 (leucine zipper like post translational regulator 1)
- TDRD1 (tudor domain containing 1)
- CYP26A1 (cytochrome P450 family 26 subfamily A member 1)
- ZNF675 (zinc finger protein 675)
- MAGT1 (magnesium transporter 1)
- TAF13 (TATA-box binding protein associated factor 13)
- SEMA4A (semaphorin 4A)
- ZNF91 (zinc finger protein 91)
- DSN1 (DSN1 component of MIS12 kinetochore complex)
- MBNL3 (muscleblind like splicing regulator 3)
- CDK3 (cyclin dependent kinase 3)
- STAG3L1 (STAG3 cohesin complex component like 1 (pseudogene))
- PROS1 (protein S)
- GUSBP3 (GUSB pseudogene 3)
- MFSD11 (major facilitator superfamily domain containing 11)
- CHST7 (carbohydrate sulfotransferase 7)
- NDE1 (nudE neurodevelopment protein 1)
- DDX54 (DEAD-box helicase 54)
- SLC35F6 (solute carrier family 35 member F6)
- CEP97 (centrosomal protein 97)
- SSR3 (signal sequence receptor subunit 3)
- BTF3P12 (basic transcription factor 3 pseudogene 12)
- SLC17A5 (solute carrier family 17 member 5)
- FBXL15 (F-box and leucine rich repeat protein 15)
- SLC35H1 (solute carrier family 35 member H1)
- SMPDL3B (sphingomyelin phosphodiesterase acid like 3B)
- SCGB2A2 (secretoglobin family 2A member 2)
- EIF5A2 (eukaryotic translation initiation factor 5A2)
- GATC (glutamyl-tRNA amidotransferase subunit C)
- ZNF747 (zinc finger protein 747)
- SMA4
- DYNC2H1 (dynein cytoplasmic 2 heavy chain 1)
- TRMT2B (tRNA methyltransferase 2B)
- SLC4A8 (solute carrier family 4 member 8)
- XRCC2 (X-ray repair cross complementing 2)
- CORT (cortistatin)
- MEFV (MEFV innate immunity regulator, pyrin)

Gene list: ronidazole-3557
